Gene list: NFE2L1
Organism: Homo sapiens
Source: Harmonizome dataset CM4AI KOLF21J CRISPRi Gene Perturbation Atlas
Set type: gene perturbation
Association: gene-gene perturbation associations by differential expression of gene A following perturbation of gene B
Measurement: gene expression by RNA-seq
nuclear factor, erythroid 2-like 1. This gene encodes a protein that is involved in globin gene expression in erythrocytes. Confusion has occurred in bibliographic databases due to the shared symbol of NRF1 for this gene, NFE2L1, and for "nuclear respiratory factor 1" which has an official symbol of NRF1. [provided by RefSeq, Jul 2008] (NCBI Entrez Gene Database, 4779)

Increased expression (222):
SOX1, MYBPC3, CLEC19A, PDZD9, SH2D7, PAX6, OLIG1, GABRA4, SSTR5, SFXN3, TBX15, OSGIN1, PCDHB9, MYO7A, ZNF492, ROBO4, DUXB, IZUMO3, SLC46A3, PLIN1, CYP2E1, TSGA13, MFAP4, REN, BMP3,
TMC8, SP6, TNFSF9, ITIH2, THEMIS, PRR22, FGF6, IL23A, LBX2, LRRC66, NUDT18, GFI1, ADGB, ADAMTSL5, GMFG, SLC28A2, FOXO3B, OR51L1, TMEM89, CCDC38, TPRX1, SPMIP7, ARX, PNLIPRP1, VN1R2,
TMPRSS3, SPMIP1, ASB5, TSPAN1, LY6K, SMTNL1, IRAG2, TMEM275, FAM240B, FAM240A, LINC02268, ADAMTSL4-AS2, DEFB109B, LOC124906010, C20orf204, DUSP29, PLAAT2, PLAAT4, OR8G5, C15orf62, CLIP4, EDAR, CLDN9, TLE6, GDA,
PCDHA3, HHEX, FPR1, FAM3D, GOLGA7B, S1PR1, TLR7, SLC22A8, MS4A3, PXDC1, VCX3A, CELA2A, GLIPR1L2, ATP2B3, CCDC120, GZMM, AGTR1, NANOGNB, HS3ST6, IRGM, EMP1, CMTM2, PCDHGA4, GNG8, SMYD1,
SHISA8, P2RY13, TMIGD3, MC5R, MAEL, P2RX6, ZFP92, NUTM2D, ALAS2, PCDHGB4, CTAGE9, CALHM3, CTAGE4, TDRD10, CXCR5, AQP7, AKNAD1, HKDC1, MEFV, LCNL1, GNA15, TMEM132E, PAGE4, ERCC8, KRT222,
CHRNA6, SP100, ZC3H11D, CRHBP, RBBP8NL, NLRP4, GPD1, ZC3H11B, DCST1, DBH, SERPINB3, MEPE, SFTA2, NR2F1, SMPD3, SCN3A, TRAF3IP3, GLT6D1, ZNF534, C7orf33, PXT1, GPBAR1, GSTA1, FITM1, PAQR6,
KCNJ15, CYP3A5, GALNT15, LYZL4, PPP1R3G, TG, UBAC1, RTL8C, MPG, SCYL3, FGFBP3, KCNK5, DYNC1I2, SNX15, VENTX, KLHL13, H2BC12, PURB, DCAF17, SETD2, USH2A, IFIT1, PRMT9, CLSTN3, RNF17,
KRTAP13-4, HNRNPA1, TMEM171, EBF1, TLL1, COMMD8, TCL1A, CBX5, SDC2, FAM162B, MRPS12, NNT, DDX47, MATN4, EEF1AKMT4, PRKCQ, CYP51A1, RNF41, CCNJ, RNF152, RAB36, CCDC122, INCA1, ZNF597, ALDH1A2,
ZNF804A, PRB3, IRF4, PWWP2A, KCNJ10, CSPG4, HEY1, LDB3, SLC43A2, SMARCA4, RHD, GUCY1B1, THAP9, GLRX2, NIPAL3, RPL24, PCDHB3, FAM20A, SLC29A1, IRF2BPL, ZNF875, IP6K1

Decreased expression (122):
- POLA2 (DNA polymerase alpha 2, accessory subunit)
- TOGARAM2 (TOG array regulator of axonemal microtubules 2)
- PIGA (phosphatidylinositol glycan anchor biosynthesis class A)
- PCP4 (Purkinje cell protein 4)
- ADPRHL1 (ADP-ribosylhydrolase like 1)
- KCNE3 (potassium voltage-gated channel subfamily E regulatory subunit 3)
- LGI4 (leucine rich repeat LGI family member 4)
- RBM34 (RNA binding motif protein 34)
- HSD11B1L (hydroxysteroid 11-beta dehydrogenase 1 like)
- CER1 (cerberus 1, DAN family BMP antagonist)
- DNAAF3 (dynein axonemal assembly factor 3)
- FTH1 (ferritin heavy chain 1)
- TNFSF11 (TNF superfamily member 11)
- ST8SIA4 (ST8 alpha-N-acetyl-neuraminide alpha-2,8-sialyltransferase 4)
- GPR150 (G protein-coupled receptor 150)
- ARMCX5-GPRASP2 (ARMCX5-GPRASP2 readthrough)
- SLA (Src like adaptor)
- NACA2 (nascent polypeptide associated complex subunit alpha 2)
- CTF1 (cardiotrophin 1)
- WBP2NL (WBP2 N-terminal like)
- SPATA16 (spermatogenesis associated 16)
- CATSPERD (catsper channel auxiliary subunit delta)
- RNASE1 (ribonuclease A family member 1, pancreatic)
- PLB1 (phospholipase B1)
- MIB1 (MIB E3 ubiquitin protein ligase 1)
- LHX8 (LIM homeobox 8)
- CHRNB3 (cholinergic receptor nicotinic beta 3 subunit)
- EPN3 (epsin 3)
- GOLGA6C (golgin A6 family member C)
- ETV3L (ETS variant transcription factor 3 like)
- CYP3A43 (cytochrome P450 family 3 subfamily A member 43)
- PRCD (photoreceptor disc component)
- ARSI (arylsulfatase family member I)
- PTPN22 (protein tyrosine phosphatase non-receptor type 22)
- P2RX1 (purinergic receptor P2X 1)
- RUMY3 (RUMY family member 3)
- RNF227 (ring finger protein 227)
- HSD17B1 (hydroxysteroid 17-beta dehydrogenase 1)
- CREG2 (cellular repressor of E1A stimulated genes 2)
- MSC (musculin)
- SLC5A8 (solute carrier family 5 member 8)
- C2orf80 (chromosome 2 open reading frame 80)
- FLI1 (Fli-1 proto-oncogene, ETS transcription factor)
- AQP4 (aquaporin 4)
- PTGER3 (prostaglandin E receptor 3)
- AP5B1 (adaptor related protein complex 5 subunit beta 1)
- ACSF3 (acyl-CoA synthetase family member 3)
- ZNF70 (zinc finger protein 70)
- TMEM144 (transmembrane protein 144)
- MASP2 (MBL associated serine protease 2)
- BRME1 (break repair meiotic recombinase recruitment factor 1)
- NOXO1 (NADPH oxidase organizer 1)
- HBQ1 (hemoglobin subunit theta 1)
- NDUFV1 (NADH:ubiquinone oxidoreductase core subunit V1)
- CEP290 (centrosomal protein 290)
- WDR55 (WD repeat domain 55)
- RAMACL (RNA guanine-7 methyltransferase activating subunit like)
- ITGA10 (integrin subunit alpha 10)
- ADRA2B (adrenoceptor alpha 2B)
- MYL7 (myosin light chain 7)
- DCLK2 (doublecortin like kinase 2)
- SUPT7L (SPT7 like, STAGA complex subunit gamma)
- TAOK2 (TAO kinase 2)
- DNAH12 (dynein axonemal heavy chain 12)
- ZNHIT3 (zinc finger HIT-type containing 3)
- NLE1 (notchless homolog 1)
- SSH2 (slingshot protein phosphatase 2)
- SCNN1A (sodium channel epithelial 1 subunit alpha)
- CYP2B6 (cytochrome P450 family 2 subfamily B member 6)
- PTPRJ (protein tyrosine phosphatase receptor type J)
- ZNF622 (zinc finger protein 622)
- DEGS1 (delta 4-desaturase, sphingolipid 1)
- RTN4RL2 (reticulon 4 receptor like 2)
- TMEM250 (transmembrane protein 250)
- IL6R (interleukin 6 receptor)
- EIF3M (eukaryotic translation initiation factor 3 subunit M)
- PDE8A (phosphodiesterase 8A)
- UTRN (utrophin)
- PSMD5 (proteasome 26S subunit, non-ATPase 5)
- ITPR1 (inositol 1,4,5-trisphosphate receptor type 1)
- GARS1 (glycyl-tRNA synthetase 1)
- PHPT1 (phosphohistidine phosphatase 1)
- MED13L (mediator complex subunit 13L)
- SRP54 (signal recognition particle 54)
- TRABD2A (TraB domain containing 2A)
- GMPR (guanosine monophosphate reductase)
- HHIPL1 (HHIP like 1)
- PHF12 (PHD finger protein 12)
- DACH2 (dachshund family transcription factor 2)
- SLC44A2 (solute carrier family 44 member 2 (CTL2 blood group))
- COL5A3 (collagen type V alpha 3 chain)
- ANKFN1 (ankyrin repeat and fibronectin type III domain containing 1)
- HSD17B8 (hydroxysteroid 17-beta dehydrogenase 8)
- FARP2 (FERM, ARH/RhoGEF and pleckstrin domain protein 2)
- CLIC6 (CLIC family member 6)
- ZNF583 (zinc finger protein 583)
- NFIL3 (nuclear factor, interleukin 3 regulated)
- OXNAD1 (oxidoreductase NAD binding domain containing 1)
- EMG1 (EMG1 N1-specific pseudouridine methyltransferase)
- ZNF581 (zinc finger protein 581)
- CLC (Charcot-Leyden crystal galectin)
- COMMD7 (COMM domain containing 7)
- ABCC1 (ATP binding cassette subfamily C member 1 (ABCC1 blood group))
- RAPGEFL1 (Rap guanine nucleotide exchange factor like 1)
- MKLN1 (muskelin 1)
- ZNF292 (zinc finger protein 292)
- GABRQ (gamma-aminobutyric acid type A receptor subunit theta)
- ZNF284 (zinc finger protein 284)
- SH3YL1 (SH3 and SYLF domain containing 1)
- NUDT6 (nudix hydrolase 6)
- CPNE1 (copine 1)
- PACS2 (phosphofurin acidic cluster sorting protein 2)
- RASGRF2 (Ras protein specific guanine nucleotide releasing factor 2)
- CCDC144A (coiled-coil domain containing 144A)
- NSUN7 (NOP2/Sun RNA methyltransferase family member 7)
- ZKSCAN5 (zinc finger with KRAB and SCAN domains 5)
- DHX15 (DEAH-box helicase 15)
- FSIP2 (fibrous sheath interacting protein 2)
- ARGLU1 (arginine and glutamate rich 1)
- GUCA1A (guanylate cyclase activator 1A)
- NFE2L1 (NFE2 like bZIP transcription factor 1)
- IGF1R (insulin like growth factor 1 receptor)
